# MST1R

Organism: Homo sapiens
Source: Harmonizome dataset LINCS L1000 CMAP CRISPR Knockout Consensus Signatures
Set type: gene perturbation
Association: gene-gene associations by differential expression of gene A following perturbation of gene B
Measurement: gene expression by L1000 assay

macrophage stimulating 1 receptor. This gene encodes a cell surface receptor for macrophage-stimulating protein (MSP) with tyrosine kinase activity. The mature form of this protein is a heterodimer of disulfide-linked alpha and beta subunits, generated by proteolytic cleavage of a single-chain precursor. The beta subunit undergoes tyrosine phosphorylation upon stimulation by MSP. This protein is expressed on the ciliated epithelia of the mucociliary transport apparatus of the lung, and together with MSP, thought to be involved in host defense. Alternatively spliced transcript variants encoding different isoforms with different structural and biochemical properties have been described (PMID:8816464). [provided by RefSeq, Oct 2011] (NCBI Entrez Gene Database, 4486)

Increased expression (249):
KRT7, SCGB1D2, PLAAT3, ZBTB18, SCGB2A2, CDKN1A, AMIGO2, COL11A1, SCGB2A1, GNG11, FTH1, LTF, MAGEA3, HSPA1A, ALCAM, RTN2, PCNA, SAT1, MYRF, EIF2S3, TNNT1, TIMP1, DEFA4, PRAME, TPD52L1,
THBS2, MPO, RIN2, FOSB, VTCN1, NLRP2, S100A8, MS4A3, DMTF1, ACP5, RPS27L, CCP110, HSPH1, MFAP3L, G0S2, DEPTOR, S100A12, GPX1, KRT18, TFPI2, SLC31A2, BPI, EREG, MAP4K4, PLPP2,
INHBA, PLAAT4, MNDA, E2F2, CSF3R, CEACAM8, ATF3, ELANE, WWC1, KLHL24, PLAUR, LY6E, ASNS, ANXA3, CTSB, EGR1, SIGLEC15, HGF, GPR137B, NNMT, MID1IP1, ACSL1, GRN, BICC1, KRT23,
EVI2A, TBX3, COL10A1, AREG, ARNT2, BUD31, ALDH2, HMOX1, SH3TC1, RRAGD, PLK2, OXTR, TM4SF4, CRABP1, ARG1, PIP, PRKCI, MMP11, SULF1, LUM, PDE10A, XIC, GABARAPL1, MFSD1, DYNLT1,
F5, TUBA4A, S100P, GCH1, EPHX1, PFKFB3, CAMP, SHC1, TFAP2C, DDIT3, RGS4, C21orf91, HMGA1, KMO, DACT1, SHTN1, FBP1, EIF5A, COLEC11, ARF3, RAB13, PPP1R16B, HAL, CRISPLD2, GTF3A,
MGAM, NCALD, GULP1, BTG1, CLC, SUPV3L1, EFHD1, TNFAIP2, GAB2, ENPP1, PALM, LARP6, SLC38A2, CFB, IL1RN, TESC, RAP1GAP2, SP100, TACSTD2, PSMD2, AZU1, IFI30, GADD45A, ALOX5, APOBEC3B,
BID, PANK2, GUCY2C, SMARCD3, FPR1, UCP2, IFI27, SNAI2, WASHC4, RBM34, RNF6, CKS2, CLEC11A, PRSS21, INTS6, CDKN1C, SNAP29, IRF7, KIAA0040, SLC1A1, LIMCH1, EHD1, MLF1, DRAM1, TNFRSF10B,
PRPF4, ATP6V0B, S100A11, SLPI, GLA, XBP1, MINK1, CRISP3, RAB29, MMP9, ISG20, TFRC, TPM2, DYRK3, RABGAP1L, IGFBP4, TNIP1, GALNT14, SIRPA, STC2, DENND5A, CDK16, GBP2, ARMCX1, RASSF2,
KRT8, CYBB, SQSTM1, TCIRG1, RAB40B, ZFYVE16, S100A9, EEF1A2, DMXL2, TNFAIP1, CPS1, GREM1, IL6, PRRG1, FXR1, GGT1, NPC1, VCAM1, G6PD, PSD3, UGT2B28, JUP, FCN1, ATG3, CTSF,
UPP1, NAV3, KLK10, MMP8, GSDME, TOB1, PLXNB2, GBA1LP, ANTXR1, TRIB3, ZNF532, SGK1, DSE, FDXR, RIPK2, SLC43A3, ARPC4, RBM47, INSR, KCNS3, DLX5, CXCL8, LY75, DDRGK1

Decreased expression (250):
FCGBP, RPS4Y1, PLA2G2A, CXCL14, BEX1, TIMP3, SELENOP, HPGD, ITGA6, SORBS1, SPRY1, EMP1, COLEC12, A2M, ELP1, NCK1, CLEC2B, TARBP1, CLCA1, CEACAM5, SPINK5, TGFBR3, CRYBG1, SERPINB3, TSPAN7,
EIF1AY, HOPX, ADH1B, PTPRN2, ST6GAL1, NETO2, RTN1, ADORA2B, WWTR1, PSMD10, FABP1, SNAP25, CHEK1, ACTG2, ID1, PRUNE2, NRN1, LGALS13, NID1, FHL1, SLC26A2, SRSF1, SPARCL1, SLC4A4, MEOX2,
LAMA4, PTGER4, GSTA4, S100B, LCP1, SEPTIN10, LCP2, TUBB2A, XPO7, F2R, EHBP1, CREB3L2, SRPX, MIA, KDM5D, MDFIC, MPZL2, AQP3, CCN2, PRDX2, CEACAM7, AHCYL2, AOC3, CLCA4, RHOBTB3,
COL15A1, CPVL, CHKB, CD99, LPP, PCSK1, SPINK4, SPRR1B, ENO2, LTBP1, MEN1, OXA1L, CHRDL1, SLC6A14, TUBB2B, CANT1, DCHS1, PLCE1, FGFBP1, MGP, SERPINB4, FRZB, RCAN2, ADAM28, SERPINB6,
CYP1A1, PLN, KRT1, FAM3C, SLC37A4, C3, TMEM45A, TSPAN13, PCP4, ITGA7, CDCA4, ADAMDEC1, ATP11B, CD59, TFPI, REG3A, S100A10, PCOLCE2, ATP1A2, EFEMP1, ME2, SLC1A3, DHRS11, CXCR4, ID3,
DHDDS, NIP7, CD164, COL4A1, THYN1, MS4A4A, FLI1, RGS1, EXPH5, HMG20B, PLTP, TAF9B, KANK1, ZG16, RNASE1, HACD3, IQGAP2, SDHD, ACAD8, ENOPH1, LY6D, CCL19, NOVA1, MUC4, FAR2,
SLC35G2, GIMAP6, KRT6A, COL4A2, TUBGCP4, VSIG4, MYO5C, PPP2R2B, CD93, PTPRZ1, ZW10, GIMAP4, EFNB2, UBE2G2, FBLN1, ALDH18A1, UNG, SFRP1, MUC2, SYNM, PNMA1, NSMCE4A, DLAT, PRELP, POLE2,
SLC26A3, SNHG14, TRIM2, GPC3, PI3, TLCD3A, KRT2, FERMT2, KRT16, DHRS9, TACC1, PCYOX1, FABP7, AKAP7, AHNAK2, B4GALT6, LPCAT1, SPINK1, APIP, TMEM255A, MFNG, FABP5, MS4A12, CDC42EP3, ODAM,
TNFRSF21, SLIT2, NEDD9, ALDH5A1, FSTL1, ACTB, HCLS1, CHP2, HPGDS, TSPAN8, PAICS, COL2A1, FERMT1, FOXD1, TCTN3, STK38L, TLK2, LOC730101, CD69, KCNMB1, FMO2, SOX11, SPAG16, MECOM, GALNT12,
KMT2A, KRT20, SCGB1A1, TOX, NCAM1, MYH11, SGPP1, MAGT1, NFATC3, STK17A, ALDH3A2, SCD, ADARB1, SMTN, GPA33, CAV1, SRP72, S100A2, KDELR2, AKR1B10, LIMA1, CDO1, SLC16A1, RASGRP1, MOXD1

Link: https://ncbi.nlm.nih.gov/gene/4486
